# CCN1

Organism: Homo sapiens
Source: CM4AI KOLF21J CRISPRi Gene Perturbation Atlas, Harmonizome

Up-regulated genes (256):
CALCA, KIAA1755, FAM90A1, MOB2, HTR1B, PTK6, TICAM1, ABCA13, PHTF2, TMPRSS4, FGF6, CALM1, ZFP64, CD96, ATP2B1, GLT1D1, TAF9B, CELA3A, C7orf78, SPRR2A, LBX2, GOLGA6B, LOC124902436, GPR37L1, SNRNP200,
PHACTR3, LRRC61, TMPRSS11F, KLK11, CLCA4, TLK1, LHX2, ABHD17B, QRFP, C6orf62, SLC7A4, SNAI2, TBC1D23, TMIE, FAM81B, SLC66A2, STKLD1, SLC45A1, TAF10, HMGB4, ARHGDIB, DISP1, IL31RA, RRP1, MOG,
AQP4, SFTA2, GPR35, LARP7, NPY1R, TREML1, TMPRSS11A, PLET1, ZNF726, B3GNT8, SUPT20HL1, ELAVL4, GPR83, CXorf58, SLC11A2, PARP3, ZNF441, TMPRSS11E, CFI, FAM177B, CGAS, AZGP1, ZNF414, MTURN, CGA,
C19orf67, PLCD4, PQBP1, TDRD10, TBC1D3I, PMIS2, TMEM88, C22orf42, ZMYND10, FETUB, INTS12, HUS1, KRT17, GJB3, CAVIN1, SPDEF, CXCR6, ADGRA1, MYH4, C8orf74, PLD3, TAP1, PRAP1, NPIPA7, NRG2,
YJEFN3, SCNN1B, VWA3A, ECM1, EMP1, PTPRN, ROBO4, MUC22, ZCRB1, FABP12, CRYAA, TNFSF8, EPOP, BTBD16, P2RY11, SYT6, GADL1, TLNRD1, LIPH, PPP1R37, RBBP8NL, LRRTM1, FAM9C, CRHBP, NOX3,
SPO11, CPLX4, FAM221B, LRRC8C, HS3ST6, SOHLH1, OR2A1, NGB, ALX1, WEE2, HCRTR2, PTGER4, ZNF593, TNFSF4, CCL5, GAPDHS, NPIPA8, IDO2, TNR, IRX1, CLINT1, OR2J3, RHOBTB3, PAX3, CDCP2,
IZUMO4, MAP4K1, CD22, TMTC2, ZC3H11D, NPNT, GYS2, VAX2, SPACA5, CCNA1, SHE, BANF2, CFAP90, ISL1, OR2A42, MORC1, STRC, CMTM2, CHFR, YPEL3, TOB1, PCDHB11, CFHR3, GLYAT, LKAAEAR1,
NUGGC, NUTM2B, HEYL, LMOD3, IL19, TNFRSF17, UCHL3, HSFX2, GARIN1A, PCDH12, NOD2, NFAM1, ARMCX5-GPRASP2, MSC, KCNK3, GRXCR2, GRM6, TBX22, EREG, MARCOL, OR52K1, CLCNKA, SLC6A4, THSD8, TMPRSS6,
NLRP6, NDUFA8, ABCC11, CALML6, PPP1R27, OAS3, DUSP9, RTL5, BSND, TOMM20L, FRZB, BIN2, UNC13C, PCIF1, BARX2, SLC28A3, H1-6, TMPPE, TRIM15, ZNF808, COL16A1, MUSTN1, ZNF804B, PTPRH, IFITM5,
ONECUT3, TBC1D16, GMFG, PDLIM4, NOMO2, ADAM8, LTB4R2, SLC6A12, PLAAT2, SELENOK, SCRN2, LY6H, JUP, OSTF1, LRRC74A, CFAP184, DCST1, IPO9, TLE6, TMEM176A, PTEN, AQP7, SPINK6, FASTK, KIF12,
SPMAP2, ZDHHC2, NANOS3, N4BP2L2, PSMC6, DHX8
